# BB-84-DG64_1uM

Organism: Homo sapiens
Source: Harmonizome dataset NIBR DRUG-seq U2OS MoA Box Gene Expression Profiles
Set type: drug perturbation
Association: gene-drug perturbation associations by differential expression of gene following drug perturbation
Measurement: gene expression by RNA-seq

Dose=1uM (Novartis)

Increased expression (69):
- RPS19 (ribosomal protein S19)
- S100A6 (S100 calcium binding protein A6)
- CDPF1 (cysteine rich DPF motif domain containing 1)
- FDXR (ferredoxin reductase)
- S100A2 (S100 calcium binding protein A2)
- MYL12B (myosin light chain 12B)
- RPS27L (ribosomal protein S27 like)
- UQCR11 (ubiquinol-cytochrome c reductase, complex III subunit XI)
- RPLP1 (ribosomal protein lateral stalk subunit P1)
- COX6B1 (cytochrome c oxidase subunit 6B1)
- GPX1 (glutathione peroxidase 1)
- RPS27 (ribosomal protein S27)
- RPL13A (ribosomal protein L13a)
- GSTP1 (glutathione S-transferase pi 1)
- RPS15 (ribosomal protein S15)
- TIMP1 (TIMP metallopeptidase inhibitor 1)
- ROMO1 (reactive oxygen species modulator 1)
- FAU (FAU ubiquitin like and ribosomal protein S30 fusion)
- RPSA (ribosomal protein SA)
- RPL38 (ribosomal protein L38)
- RPL37 (ribosomal protein L37)
- RPL18 (ribosomal protein L18)
- MVP (major vault protein)
- KRT17 (keratin 17)
- PHPT1 (phosphohistidine phosphatase 1)
- TP53I3 (tumor protein p53 inducible protein 3)
- RPL28 (ribosomal protein L28)
- SSR4 (signal sequence receptor subunit 4)
- MZT2B (mitotic spindle organizing protein 2B)
- PHLDA3 (pleckstrin homology like domain family A member 3)
- BLVRB (biliverdin reductase B)
- C19orf33 (chromosome 19 open reading frame 33)
- OST4 (oligosaccharyltransferase complex subunit 4, non-catalytic)
- RPL35A (ribosomal protein L35a)
- MT2A (metallothionein 2A)
- LGALS1 (galectin 1)
- RPL36 (ribosomal protein L36)
- S100A10 (S100 calcium binding protein A10)
- NDUFA9 (NADH:ubiquinone oxidoreductase subunit A9)
- BAX (BCL2 associated X, apoptosis regulator)
- ANXA2 (annexin A2)
- RPS10 (ribosomal protein S10)
- VPS28 (VPS28 subunit of ESCRT-I)
- UQCR10 (ubiquinol-cytochrome c reductase, complex III subunit X)
- NAA38 (N-alpha-acetyltransferase 38, NatC auxiliary subunit)
- MRPL13 (mitochondrial ribosomal protein L13)
- SSR3 (signal sequence receptor subunit 3)
- MXD4 (MAX dimerization protein 4)
- TRIP6 (thyroid hormone receptor interactor 6)
- ZNF593 (zinc finger protein 593)
- RPL15 (ribosomal protein L15)
- RPS9 (ribosomal protein S9)
- RPL31 (ribosomal protein L31)
- PRDX5 (peroxiredoxin 5)
- NDUFAF8 (NADH:ubiquinone oxidoreductase complex assembly factor 8)
- UBC (ubiquitin C)
- REXO2 (RNA exonuclease 2)
- RPL18A (ribosomal protein L18a)
- NNMT (nicotinamide N-methyltransferase)
- CREB3L4 (cAMP responsive element binding protein 3 like 4)
- ELOB (elongin B)
- NDUFB9 (NADH:ubiquinone oxidoreductase subunit B9)
- MT1E (metallothionein 1E)
- ZNHIT1 (zinc finger HIT-type containing 1)
- RPS5 (ribosomal protein S5)
- RPS3 (ribosomal protein S3)
- NECTIN4 (nectin cell adhesion molecule 4)
- FES (FES proto-oncogene, tyrosine kinase)
- NME1 (NME/NM23 nucleoside diphosphate kinase 1)

Decreased expression (49):
- CDC20 (cell division cycle 20)
- RRM2 (ribonucleotide reductase regulatory subunit M2)
- MCM3 (minichromosome maintenance complex component 3)
- TMSB4X (thymosin beta 4 X-linked)
- MAGED1 (MAGE family member D1)
- DHRS2 (dehydrogenase/reductase 2)
- CDCA8 (cell division cycle associated 8)
- MYL6 (myosin light chain 6)
- KPNB1 (karyopherin subunit beta 1)
- ZNF740 (zinc finger protein 740)
- GID8 (GID complex subunit 8 homolog)
- PPM1G (protein phosphatase, Mg2+/Mn2+ dependent 1G)
- EWSR1 (EWS RNA binding protein 1)
- RPL11 (ribosomal protein L11)
- UBE2C (ubiquitin conjugating enzyme E2 C)
- HNRNPD (heterogeneous nuclear ribonucleoprotein D)
- PRPF19 (pre-mRNA processing factor 19)
- PTMA (prothymosin alpha)
- YBX1 (Y-box binding protein 1)
- HNRNPA1 (heterogeneous nuclear ribonucleoprotein A1)
- NFKBIA (NFKB inhibitor alpha)
- MEPCE (methylphosphate capping enzyme)
- BIRC5 (baculoviral IAP repeat containing 5)
- TACC3 (transforming acidic coiled-coil containing protein 3)
- SF3B6 (splicing factor 3b subunit 6)
- CXCL14 (C-X-C motif chemokine ligand 14)
- EIF2S1 (eukaryotic translation initiation factor 2 subunit alpha)
- SERPINH1 (serpin family H member 1)
- CENPF (centromere protein F)
- PRR11 (proline rich 11)
- RXYLT1 (ribitol xylosyltransferase 1)
- COL1A1 (collagen type I alpha 1 chain)
- TUBB4B (tubulin beta 4B class IVb)
- PKM (pyruvate kinase M1/2)
- HNRNPA2B1 (heterogeneous nuclear ribonucleoprotein A2/B1)
- ANLN (anillin, actin binding protein)
- DAG1 (dystroglycan 1)
- TK1 (thymidine kinase 1)
- ANAPC7 (anaphase promoting complex subunit 7)
- RPN1 (ribophorin I)
- RAB8A (RAB8A, member RAS oncogene family)
- MCM7 (minichromosome maintenance complex component 7)
- RBPJ (recombination signal binding protein for immunoglobulin kappa J region)
- CSK (C-terminal Src kinase)
- HNRNPAB (heterogeneous nuclear ribonucleoprotein A/B)
- GPAT4 (glycerol-3-phosphate acyltransferase 4)
- TUBB (tubulin beta class I)
- LRRN1 (leucine rich repeat neuronal 1)
- NCAPH2 (non-SMC condensin II complex subunit H2)
